TAK-733_C-33 A
Homo sapiens, Harmonizome dataset Tahoe Therapeutics Tahoe 100M Perturbation Atlas

TAK-733 perturbation in C-33 A cell line (Tahoe Therapeutics)

Set type: drug perturbation
Association: gene-drug perturbation associations by differential expression of gene following drug perturbation
Measurement: gene expression by RNA-seq

Increased expression (100):
SLIT2, TENM3, EEF2, ERBB4, HSP90AA1, COL5A2, PABPC1, CTNNA2, ZNF608, GAPDH, RAD51B, SOX5, PRKDC, SEMA3D, CDH18, IMMP2L, SRRM2, TOX, MLIP, ADGRG6, VCL, DST, HSPA8, HSP90AB1, USP9X,
CADM2, EIF4G3, ARHGAP32, UBR4, FUS, BNC2, RCC1, HUWE1, BACH2, LRBA, JMJD1C, ANKRD17, HNRNPA1, MACF1, APBB2, MKI67, NFIA, EEF1A1, DSCAM, ENO1, DENND1A, WLS, STAT1, PRICKLE1, PCNX4,
TAF15, SIK3, RPL3, PRRC2C, JUN, ADAR, BRD2, UBAP2, FLNA, WNK1, SPTAN1, HNRNPH1, AGAP1, DDX17, PRRC2B, CELF2, PUM1, FAT1, USP34, SMC1A, HSPA9, PCM1, ATP9A, SFPQ, ZNF644,
ACTG1, CREBBP, TRIP12, DNAJC5, ZFAND3, LOC112694756, RBFOX2, XRCC5, NR4A3, ZFHX4, PNN, BPTF, ENAH, NR5A2, ERC1, KMT2C, SF3B3, RPS3, ARID1B, SET, DOCK3, FBXL7, NEBL, RACK1, TBL1X

Decreased expression (100):
SCD ERO1A NGLY1 KDM3A ZFP36L1 HSPA5 FOXO3 RPS24 MYL12B RBPJ TMSB10 MXI1 HMGB1 RPLP1 DNAJC1 NAMPT ATRN EFNA5 MYL12A SLC2A3 TPD52 MAP3K14 KHDRBS1 MIMS1 USP3
FAM162A HMGA1 EMP1 RPL34 TAF1D ALDH7A1 RTN4 HSP90B1 NPAS3 SLF1 MIDN KDM7A SEPTIN10 PNRC1 RNMT RPS28 TNFRSF10B TFDP2 ZFP64 RBM25 TFPI2 FAM117B VEZT TMEM41B UBE2V1
ANKRD1 DEK KDM5B EGLN1 PFN1 SEC63 TXNRD1 NOP58 ZNF544 SPRED1 FBXL2 GADD45A BRWD3 INSIG2 MIS18BP1 FBXL20 KPNB1 VIM GCC2 NECTIN2 FTL RPLP2 KBTBD2 S100A9 ARID3A
AVL9 MACO1 SLC25A36 PRKRIP1 RPL35A SEPTIN7 PDGFA CTDSPL2 PGAP1 PTCH1 WDR45B SAMTOR PCDH11X PDK3 LCORL TTK KLHL24 KYAT3 HILPDA WRN HIBADH CCND1 ESCO1 RRAS2 BTG3
